LCTL
Homo sapiens, CM4AI KOLF21J CRISPRi Gene Perturbation Atlas, Harmonizome

Up-regulated genes (246):
A4GNT, ABCC12, ACADL, ACR, ACSM1, ACY3, ADAMTSL3, ADGRA1, ADI1, ALKAL1, AMN, ANKRD18A, APOA2, APOC2, ARMH2, ARRDC3, ASPG, ATP8A2, BAZ2B, BFSP2, BHMT2, C16orf78, C1orf162, C1QTNF1, C1QTNF12,
C1QTNF9B, C9orf152, CARD16, CATSPERZ, CCDC116, CCDC166, CCL5, CCNO, CDHR5, CELF3, CEMP1, CFAP206, CFAP97D2, CFP, CHRNB2, CIMIP7, CKAP4, CLSPN, CMTM5, CNPPD1, CNTN6, CNTNAP1, COX6A2, CRX, CRYBG3,
CSNK2A3, CSRP3, CTAGE9, CXorf58, DAGLA, DEFB124, DIABLO, DIRAS1, DLX1, DMP1, DOT1L, EGF, ELAPOR2, ELAVL4, ELOVL3, EOMES, EPHB3, EPO, EPX, EXOC1L, F2RL3, FADS6, FANCD2OS, FOXP4, FOXS1,
FPR1, FRAT1, FRS2, FUT7, FXYD2, GALR1, GCM2, GFI1, GLYATL2, GLYATL3, GMCL2, GNAT3, GPR52, GRHL2, GSDMA, GSTT4, H2BW2, HAO2, HES2, HHAT, HOXB2, HS3ST5, HTR3B, ICAM2, IFITM5,
IFNE, IL4, INHBB, ISM2, ITGAD, JAK1, JAKMIP1, KCNK3, KHDC1L, KL, KRT17, LAMB3, LAMTOR2, LAX1, LBHD1, LOXL4, LRAT, LRRN4, LTK, LY6L, LYZL1, M1AP, MAEL, MAPK15, MAX,
MBOAT4, MCM10, MDFIC2, MEIS2, MKRN3, MLC1, MOB3B, MRC1, MS4A5, MTURN, MYH13, NAA11, NAE1, NBAS, NCAPH, NDUFA10, NEO1, NFAM1, NFE2L3, NMT1, NODAL, NPAS4, NPFF, NPHS2, NTN3,
NTN4, OR52N4, OR5A1, OR5B3, ORC5, OTOS, P2RX6, PCDHA3, PCYT1B, PDE7A, PDIK1L, PEAR1, PENK, PIDD1, PLAAT4, POLDIP3, POTEF, POU5F2, PPEF2, PPP2R3A, PRICKLE4, PRSS22, PTCHD3, PTCRA, PTGDR2,
PTGS2, PTP4A1, PTPRH, PUDP, QRFP, RERGL, RFX6, RND3, RNF113B, ROPN1L, S100G, SAMD15, SARM1, SAXO3, SCNN1B, SERPINB3, SERTM2, SIAH3, SIDT1, SLC22A10, SLC24A2, SLC26A1, SLC38A11, SLC5A1, SLC6A4,
SLC9A3, SMCO3, SMIM23, SP5, SPATA22, SPATA6, SSBP2, ST8SIA1, STMND1, STOML3, SYTL4, TAGLN, TANC1, TARS1, TBC1D28, TCF23, TES, TFDP1, THEM5, TJP2, TLX2, TMEM119, TMEM132D, TMEM270, TNFSF10,
TNIK, TNIP3, TOMM7, TRABD, TRIM77, TRPC5OS, TTLL8, UBE2U, UCP1, USP45, VIRMA, VSIR, VXN, XKR3, XRN2, ZBTB37, ZMYND10, ZNF266, ZNF566, ZNF66, ZNF79
